Set: BRD-K86719628
Species: Homo sapiens
Database: Harmonizome dataset LINCS L1000 CMAP Chemical Perturbation Consensus Signatures
Set type: small molecule perturbation
Association: gene-small molecule associations by differential expression of gene following small molecule perturbation
Measurement: gene expression by L1000 assay

Increased expression (7):
- SHOX (SHOX homeobox)
- RXYLT1 (ribitol xylosyltransferase 1)
- LINC02249 (long independently transcribed non-coding RNA 2249)
- VAMP8 (vesicle associated membrane protein 8)
- NHLH1 (nescient helix-loop-helix 1)
- SLC25A36 (solute carrier family 25 member 36)
- B3GNT4 (UDP-GlcNAc:betaGal beta-1,3-N-acetylglucosaminyltransferase 4)

Decreased expression (9):
- PAK1 (p21 (RAC1) activated kinase 1)
- RSF1 (remodeling and spacing factor 1)
- SIPA1L1 (signal induced proliferation associated 1 like 1)
- PPP1R13B (protein phosphatase 1 regulatory subunit 13B)
- UGT2B17 (UDP glucuronosyltransferase family 2 member B17)
- AAMDC (adipogenesis associated Mth938 domain containing)
- CLIC5 (CLIC family member 5)
- SMPDL3B (sphingomyelin phosphodiesterase acid like 3B)
- TNNT1 (troponin T1, slow skeletal type)
